BRD-K97939219
Homo sapiens, Harmonizome dataset LINCS L1000 CMAP Chemical Perturbation Consensus Signatures

Set type: small molecule perturbation
Association: gene-small molecule associations by differential expression of gene following small molecule perturbation
Measurement: gene expression by L1000 assay

Increased expression (195):
TYMS, TOP2A, KRIT1, LIMA1, GLRB, TMEM50A, CDKN1B, BICC1, PGRMC1, SHANK2, ANXA7, PDE10A, DCPH1, SRPK2, ZNF43, PCDH17, ITGBL1, RPAP3, TMEM248, ARFIP1, SOS1, PTGIS, MGAT2, SMCHD1, TCIM,
SYNDIG1, ASF1A, ARL6IP5, GATAD1, IFI16, GPR6, PSD3, ZFP30, CRYZ, PPP1R9A, YEATS2, ZNF195, IKBKB, ITPR1, GAS1, AASDHPPT, PEX12, CACNB4, NEMF, STXBP3, RASSF9, ZWINT, HPF1, TMX1, TAS2R14,
STAM2, CFAP69, RPGRIP1L, RMI1, RRM1, STRN3, WASHC5, PFN2, BMPR1A, SYT11, SLC39A6, BET1, ERO1A, CUL5, TMEM231, ECT2, DRD1, APOL1, FRMD4B, WEE1, OLAH, SETBP1, MRE11, PKN2, IFNA4,
TOPBP1, MXRA5, ZNF273, STXBP6, PLAGL1, DHRS2, STAU2, CP, ATF1, RUFY3, RECQL, LRRC40, ADAM9, RBBP8, CCR2, DNAH2, GBE1, INPP1, EXTL2, PRRX1, HMMR, AKAP10, CRB1, RBM7, PCMT1,
CA1, SYF2, PLPPR1, NEK11, TCP10L, GRM6, COL3A1, CYP1B1, PCID2, ICMT, RAB9A, ZNHIT3, IFT70A, FCAR, THUMPD1, ANKRD17, RECK, WSB1, KIF2A, KDM8, RNF111, CSNK1G3, PMPCB, COL1A1, IL9R,
PCNA, SERPINA6, PTPN13, ITIH4, DNAJC16, FAM174B, GHR, GUCY1B1, TTC33, ITGB3BP, MELK, TRAPPC11, ZZZ3, FNTA, GNG10, TDRD12, DLGAP1, CSAD, THBS2, SEC23IP, UPK1B, MCM4, ZNF226, PRPSAP2, AZF1,
GMPR2, PSMA2, NUP54, DMXL1, NCOA6, TGIF1, TMED7, CCDC30, MED21, NME7, TCERG1, COL15A1, TPM1, SUGP2, ENTPD1, EGFL6, ZNF107, SLCO2B1, EYA1, NLRP1, CSTF3, KCND3, PRRC1, IFT81, ZHX3,
SLBP, NUP42, ERICH1, EIPR1, GPX2, TOGARAM1, IFT46, MUC1, AK5, ADAMTSL4, LOC155060, GORASP1, PSMA3, OLIG2, ZCCHC24, ANO1, NIPSNAP2, PPP1R8, ANKRA2, C1RL

Decreased expression (287):
RPIA, NELL2, TBC1D17, TRIM46, CCRL2, COL4A2, FAM110D, NMRK2, SLC47A1, PTCRA, BSG, BOK, BBLN, TACO1, LGALS2, TMEM160, GPR176, EPAS1, SEC14L4, PLD3, CHST7, ACSS3, FZD9, ATP1A3, NCAPH2,
TIMM44, TCF15, ST6GALNAC4, UBE2M, MAST1, DPM2, USP19, EHD4, AVP, TLE3, ECHDC2, HEXA, LY9, BIK, GPR135, MTMR12, RNASET2, NUCB1, FGF21, SYT1, RPS9, NDUFA3, HNF4G, AP2S1, PCYT2,
NR1H2, RXFP3, CA5BP1, PRDX2, ATF4, SLC38A12, TH, ATP8A2, RPL3L, BAK1, DNASE2, ST8SIA2, PTPRS, KCNS1, U2AF2, MYOG, IDUA, B3GALT1, SCARB1, ASB6, ASCC3, CHKA, NAPA, NDRG4, ARF1,
GPATCH3, LTK, GCDH, CHPF, PSORS1C1, NOS2, CLIC3, WDR1, MVD, IL10, CEP85, SNN, FCGRT, SOCS7, TIMM22, PLEKHH3, SLC4A3, SH3GLB2, ADIPOR1, TMEM184B, IL17RC, CRYBB1, TEF, ABHD8, FST,
SNAPC2, ESM1, EPB42, SYT5, HHLA2, CDX2, WNT1, CHRNE, ITPRID2, AHSP, SLC13A2, VPS53, MICA, ABCD1, BCL2L11, DOK3, MYL11, DHRS3, ARSA, PHF1, SLC25A3, ATXN2L, NAA16, CCL25, HEYL,
DHRS12, MEP1A, MARCKSL1, IL18R1, RAB35, ROBO4, CLTB, PRKACA, KPTN, UQCRC1, MYH6, NKX2-5, HPCAL1, EPN1, SH3BP1, HCRTR1, SLC49A3, UROS, SLC5A6, FOXN1, LONRF3, GUCY2C, MARK2, TOLLIP, RHOD,
DRG2, SYNGR4, UAP1L1, TMEM59L, FKBP8, GID4, BRSK2, MAN1B1, LZTS1, POLD1, EPB41L4A, RPL28, CYB5R1, MYH7B, TRIM28, DDN, TPSD1, RANGAP1, TMEM259, TOP6BL, CYB5R2, SAP30BP, SURF2, SSUH2, SGCA,
CRYBA4, NOSIP, CALM3, SERF2, DEDD, CORO1B, FADS3, GSN, HAND2, LIM2, NTRK1, ZMIZ2, UBE2S, GRN, LMF2, CLN6, ACE, PSAP, ATAD3A, SLC22A11, STX10, BAG6, CDHR2, PDGFB, MMP17,
KLHL18, GJC1, GRID2, PTOV1, PPP2R1A, SLC68A1, GDF2, TMSB10, CARS1, FZR1, SNCA, GPR25, SCRT1, SLC25A23, PCDHGA3, SMU1, DGKQ, GRPEL1, PMEPA1, FOXL1, ARFRP1, MAPK3, HJURP, CHST11, CSF3,
SLC1A5, ZSCAN2, DXO, HK1, NPAS1, TAOK2, ENDOG, GUK1, AASS, MARCHF2, CCDC70, CRYBA1, SNTG2, CLPB, RRAS, SAE1, CALY, FOXH1, CYTH2, TBC1D30, ZBTB7B, COL9A3, NCDN, SLC25A10, XRCC6,
TCP11L1, DNM2, TECR, AURKB, DNAJB2, CCDC88C, CD79A, UBE3B, ACTA1, COPG1, MAP3K10, ZNF391, BFSP1, SLC9A3, RNF126P1, GRIN2D, MAPK8IP2, DGAT1, ERVMER34-1, RNF10, ABHD17A, LIF, NFKB2, RYR1, DENND2A,
P2RX2, TMC7, TGFB2, GSC2, CHRNA3, PLVAP, NRCAM, CYP11A1, HOXA4, PPP6C, RBM14, HNRNPUL2
